Gene set: Canagliflozin (hemihydrate)_SW 1088
Species: Homo sapiens
Database: Harmonizome dataset Tahoe Therapeutics Tahoe 100M Perturbation Atlas
Description: Canagliflozin (hemihydrate) perturbation in SW 1088 cell line (Tahoe Therapeutics)
Set type: drug perturbation
Association: gene-drug perturbation associations by differential expression of gene following drug perturbation
Measurement: gene expression by RNA-seq

Increased expression (100):
- MT2A (metallothionein 2A)
- COL6A3 (collagen type VI alpha 3 chain)
- SPARC (secreted protein acidic and cysteine rich)
- VIM (vimentin)
- STC1 (stanniocalcin 1)
- FTH1 (ferritin heavy chain 1)
- RABGEF1 (RAB guanine nucleotide exchange factor 1)
- TGFBI (transforming growth factor beta induced)
- HLA-A (major histocompatibility complex, class I, A)
- IGFBP7 (insulin like growth factor binding protein 7)
- PTN (pleiotrophin)
- ERRFI1 (ERBB receptor feedback inhibitor 1)
- CXCL8 (C-X-C motif chemokine ligand 8)
- MAP1B (microtubule associated protein 1B)
- B2M (beta-2-microglobulin)
- PDIA3 (protein disulfide isomerase family A member 3)
- VMP1 (vacuole membrane protein 1)
- NRXN3 (neurexin 3)
- CALM2 (calmodulin 2)
- ARRDC3 (arrestin domain containing 3)
- LGALS1 (galectin 1)
- NDRG1 (N-myc downstream regulated 1)
- COG5 (component of oligomeric golgi complex 5)
- COPB1 (coat protein complex I subunit beta 1)
- TPM4 (tropomyosin 4)
- SBF2 (SET binding factor 2)
- MORF4L2 (mortality factor 4 like 2)
- SRSF11 (serine and arginine rich splicing factor 11)
- TNPO3 (transportin 3)
- GOLGA4 (golgin A4)
- CLIP2 (CAP-Gly domain containing linker protein 2)
- LRRFIP1 (LRR binding FLII interacting protein 1)
- DDIT4 (DNA damage inducible transcript 4)
- PRSS23 (serine protease 23)
- VCL (vinculin)
- RPS8 (ribosomal protein S8)
- EIF2S2 (eukaryotic translation initiation factor 2 subunit beta)
- MYADM (myeloid associated differentiation marker)
- MTDH (metadherin)
- CLEC1B (C-type lectin domain family 1 member B)
- VEGFA (vascular endothelial growth factor A)
- ANKIB1 (ankyrin repeat and IBR domain containing 1)
- UBA6 (ubiquitin like modifier activating enzyme 6)
- HMGB2 (high mobility group box 2)
- CLINT1 (clathrin interactor 1)
- LAMB1 (laminin subunit beta 1)
- LOX (lysyl oxidase)
- MACF1 (microtubule actin crosslinking factor 1)
- PROC (protein C, inactivator of coagulation factors Va and VIIIa)
- SMC3 (structural maintenance of chromosomes 3)
- CBFA2T2 (CBFA2/RUNX1 partner transcriptional co-repressor 2)
- YIPF5 (Yip1 domain family member 5)
- CAPZB (capping actin protein of muscle Z-line subunit beta)
- MLPH (melanophilin)
- MAP3K5 (mitogen-activated protein kinase kinase kinase 5)
- SRP54 (signal recognition particle 54)
- HNRNPD (heterogeneous nuclear ribonucleoprotein D)
- SMC5 (structural maintenance of chromosomes 5)
- PDAP1 (PDGFA associated protein 1)
- RSRC1 (arginine and serine rich coiled-coil 1)
- PKM (pyruvate kinase M1/2)
- SPATS2L (spermatogenesis associated serine rich 2 like)
- WDR43 (WD repeat domain 43)
- CDH11 (cadherin 11)
- TMEM123 (transmembrane protein 123)
- SF3B1 (splicing factor 3b subunit 1)
- FAM13B (family with sequence similarity 13 member B)
- ARHGAP35 (Rho GTPase activating protein 35)
- MINDY2 (MINDY lysine 48 deubiquitinase 2)
- SRGAP1 (SLIT-ROBO Rho GTPase activating protein 1)
- TMEM158 (transmembrane protein 158)
- KRIT1 (KRIT1 ankyrin repeat containing)
- ARL6IP1 (ARL6 interacting reticulophagy regulator 1)
- ZNF146 (zinc finger protein 146)
- TPX2 (TPX2 microtubule nucleation factor)
- CHD9 (chromodomain helicase DNA binding protein 9)
- HIPK2 (homeodomain interacting protein kinase 2)
- CD44 (CD44 molecule (IN blood group))
- TMED5 (transmembrane p24 trafficking protein 5)
- GNAS (GNAS complex locus)
- GPR107 (G protein-coupled receptor 107)
- RARS1 (arginyl-tRNA synthetase 1)
- PPP1R12B (protein phosphatase 1 regulatory subunit 12B)
- CSF1 (colony stimulating factor 1)
- PDIA6 (protein disulfide isomerase family A member 6)
- ACTR2 (actin related protein 2)
- GFPT1 (glutamine--fructose-6-phosphate transaminase 1)
- TM9SF4 (transmembrane 9 superfamily member 4)
- FLOT1 (flotillin 1)
- HERC4 (HECT and RLD domain containing E3 ubiquitin protein ligase 4)
- GOLGA2 (golgin A2)
- RINT1 (RAD50 interactor 1)
- P4HA1 (prolyl 4-hydroxylase subunit alpha 1)
- TGFB1 (transforming growth factor beta 1)
- ST3GAL1 (ST3 beta-galactoside alpha-2,3-sialyltransferase 1)
- RAB7A (RAB7A, member RAS oncogene family)
- DPYSL2 (dihydropyrimidinase like 2)
- MKI67 (marker of proliferation Ki-67)
- DDX56 (DEAD-box helicase 56)
- PPDPF (pancreatic progenitor cell differentiation and proliferation factor)

Decreased expression (100):
HSPA5 UBC IGFBP3 GAPDH SOD2 GRB10 PLOD2 SDC4 FNDC3B KANSL1 GBE1 ZC3HAV1 COL1A1 WTAP UBE2H ROBO1 AHNAK KCNMA1 SERPINE2 AKT3 ARID4B TAX1BP1 PHLDA1 SSBP2 TPT1
COL1A2 AUTS2 QKI ERC2 SMURF2 ACVR1 CALD1 IFRD1 HIBADH SPAG9 B4GALT5 SLC6A6 ANKRD11 ZFAND3 ZNF292 P4HA2 CTSB SMYD3 GLIS3 POLR2A CAMTA1 HS2ST1 ELF2 GLS2 LCOR
ITGB1 SEC24D IFIT3 SLC2A3 RAB10 ATP13A3 BRIP1 CUL4B ATXN1 H3-3B HIF1A MYCBP2 TNFRSF10B MAP4K4 FLNB ITGA3 WAC ANO6 LRIF1 FAM13A RPL37A NOP58 EXOC4 TAS2R14 TIMP3
MARCKS TWSG1 GORASP2 PCDH7 ZNRF1 PDIA5 MEF2A KIRREL1 GALNT2 BNIP3L ARL8B STRN3 PAPSS2 KDM5B CDC73 SEPTIN7 SETD2 SLC8A1 RLIM GPCPD1 TOP1 MYOF EXT1 ZNF609 GANAB
